# Cortisone-206 mg/kg in CMC-Rat-Heart-1d

Organism: Rattus norvegicus
Source: Enrichr library DrugMatrix
Set type: genes differentially expressed in rat or human cells and tissues after a compound
Resource: https://ntp.niehs.nih.gov/drugmatrix/

Up-regulated or higher (329):
Sdhb Sod1 Rab4a Cox8b Mesd Txn1 Ndufs7 Ndufb5 Ngrn Snx5 Mrpl41 Cops6 Irx4 Pgk1 Psmd4 Ldhb Higd2a Tmem14c Isoc2b Aldh6a1 Mccc1 Clp1 Cmbl Zfand6 Aqp7
Bud31 Mrpl21 Cox6a2 St3gal6 Mat2b Cavin3 Ddc Ddx27 Atp5mc3 Ndufaf8 Gtf2h5 Banf1 Mrpl16 Ppp2cb Polr2c Rpl23 Ramp2 Coprs Bckdhb Dcn Rraga Cpd Cox7b Ppargc1a Copz2
Plpp7 Maf1 Txlnb Ybx1 Mrpl32 Use1 Mrpl42 Ubl3 Mrpl30 Mef2a Ptgds Tprg1l Stmp1 Atp5po Mcee Trnt1 Ddx6 Ldhd Tle5 Rrad Acyp1 Ppa1 Srrm2 Atp5mc2 Dynll1
Rgs5 Cxxc5 Prps1 Ptpn11 Acadm Fcf1 Bag3 Armc10 Ubqln1 Lsm14a Ptp4a3 Thada Ccdc167 Nedd4 Ugp2 Adprhl1 Aifm1 Coa5 Bzw2 Adprs Psma6 Zfx Mrps24 Ppp1r14c Bcas2
Mylk3 Sdhd Rbpms2 Ing4 Timm8a1 Cox10 Dram2 Sf3b2 Park7 Pdk2 Bnip3l Slc25a30 Tspan3 Trappc2 Rab29 Gpc1 Hadhb Clic2 Gspt1 Psmd6 Tmcc2 Cbr4 Mmp14 Atp5f1d Idh3g
Mrps31 Rnps1 Gatad2a Rpl21 Fam162a Coq10a Churc1 Slc35f5 Ccl6 Etfb Tnni3 Manf Echs1 Fundc1 Phb2 Rpl39 Zfp598 Mdh2 Auh Tmem256 Urm1 Atp5f1a Cd36 Agl Herpud1
Dst Lynx1 Tmem80 Fmc1 Eef1b2 Mrpl43 Olig1 Clybl Ciapin1 Rpl10a Pyroxd2 Lman1 Rxrg Sar1b Amfr Pole4 Mrps35 Atp1b1 Snrnp27 Psma1 Dnpep Plbd1 Pdia3 Fhl2 Pofut2
Uxt Hrc Cd63 Pecr Ap1s2 Tcea3 Ca14 Itm2c Emc6 Ndufb10 Tsc22d4 Fth1 Tbca Rnf10 Med1 Rps8 Slc25a4 LOC686139 Vamp5 Bri3 Hopx Ndufb11 Napa Mrps12 Ankmy2
Igfbp6 Isg20l1 Lypla2 Map2k1 Lamp1 Pacsin3 Apoo Pmvk Thap3 Mrps7 Zdhhc4 Hddc3 Pcca Anapc11 Wls Snw1 Marchf6 Rarres2 Tbpl1 Tmem134 Uqcrc2 Sertad2 C20h6orf136 Pkig Commd8
Rnf7 Cdc42 Hbs1l Hspe1 Fkbp11 Hmgn1 Ap2m1 Anapc5 Cops9 Cycs Hspb6 Cox18 Ndufa3 Mrps18b Mrfap1 Clpx Eif5 Pnpla2 Kansl2 Ivd Tmod3 Efr3a Mdh1 Rpl12 Mpc1
Acadvl Timm23 Atp5f1c Acadl S100a1 Tmem147 Esd S100a16 Hspa5 HIAT1 Fh Ephx2 Uqcc2 Spcs3 Arl2bp Ube2b Tcp1 C1qbp Etf1 Acaa2 Rbm8a Suclg1 Atp6v1c1 Macrod1 Ndufb8
Gja1 Prdx2 Abcf2 Prph Mrps9 Dmac1 Slc25a20 Stat3 Acat1 Lias Card19 Rpl6 Mtch2 Oxr1 Kgd4 Cisd1 Ndufa10l1 G0s2 Mlip Gbe1 Rtl8a Rps20 Sypl1 Ccdc47 Cox14
Coq7 Rheb Serf2 Zfp330 Spink8 Mllt6 Scp2 Timm17a Slc4a1ap LOC690109 Rbpms Manba Rhot1 Mrpl28 Vdac3 Hibadh Alas2 Kmt5c Dnajc8 Rpp14 Penk Mrpl53 Cnep1r1 Arhgap8 Swi5
Ubl4a Atp5mc1 Lamtor2 Cavin2

Down-regulated or lower (271):
Abhd8, Abi1, Abi3bp, Acads, Acta1, Actn2, Adamtsl4, Adi1, Adora3, Ahdc1, Akt1, Akt2, Alas1, Alox15, Anp32e, Anxa1, Anxa5, Aoc3, Araf, Arf5, Asic3, Atp5mf, Atp5pb, Baat, Bola1,
Btbd10, C1h11orf58, Cacna2d1, Calm2, Calm3, Capn15, Casq1, Casq2, Cav1, Cavin1, Cbx6, Ccdc141, Ccn2, Ccng1, Cd74, Cdv3l1, Cfl1, Chchd3, Chd4, Cidea, Cltc, Cnpy3, Col4a1, Col4a5, Col5a1,
Col5a3, Col6a1, Col6a3, Copa, Copb2, Cox5a, Cryab, Crym, Cs, Csde1, Csrp1, Csrp3, Ctbp1, Dek, Dennd5a, Depp1, Dnaja2, Dot1l, Dsp, Dstn, Dusp3, Dync1li2, Ece1, Eef2, Egln3,
Ehd2, Eif2b4, Eln, Enc1, Esam, Faap24, Fabp4, Fermt2, Fkbp1a, Flna, Furin, Gask1b, Gclm, Ghdc, Git1, Glod5, Glul, Got2, Gsta2, Guk1, Hacd1, Hadh, Hand1, Hdac7, Hip1,
Hipk1, Hk1, Hmga2, Hspa8, Hspb7, Htra1, Ibsp, Id3, Ifngr1, Igfbp5, Inhbe, Inpp5a, Itgb1, Jup, Katnbl1, Kcna2, Kcnt1, Kdelr1, Khdc4, Kiaa1191, Kmt2b, Lamb2, Ldha, Ldhal1, Lmcd1,
LOC100125365, Lrp1, Lrpprc, Ltbp4, Mag, Map1a, Mgll, Mgp, Mmp15, Mmp2, Mpst, Mrpl18, Mrps5, Myadm, Mybpc3, Myh11, Myh9, Myl3, Ndrg4, Ndufs6, Ndufv2, Nek7, Nek9, Nisch, Nlgn2,
Npc2, Npm1, Nptxr, Nr0b2, Nrep, Nt5e, Obscn, Orai1, P4hb, Pabir1, Pacsin2, Parl, Pccb, Pcolce, Pcsk6, Pde4dip, Pdk1, Pdlim1, Per1, Pfdn2, Pgap6, Pgls, Phldb1, Phospho1, Pklr,
Plat, Plbd2, Plcg1, Plec, Pmp22, Popdc2, Postn, Ppfibp1, Ppif, Ppp1cb, Ppp1r18, Psmc2, Psmd3, Pts, Pttg1ip, Pxmp4, Rack1, RGD1561181, Rhoa, Rhoc, Rpl10, Rps10, Rps15, Rps17, Rps3a,
Rps6, Rpsa, Scn1b, Scn7a, Sdcbp, Selenow, Septin2, Septin9, Serpini2, Sert1, Sesn1, Shank3, Shmt2, Slain2, Slc12a7, Slc25a3, Slc38a2, Slc4a3, Smad5, Snx3, Son, Sorbs1, Spag9, Sparc, Sparcl1,
Sptbn1, Stard7, Stmn1, Strn4, Stt3b, Sulf2, Tacr1, Tagln, Tagln2, Tfam, Tfrc, Timm10, Tln1, Tln2, Tmed9, Tmem126a, Tmem184b, Tmem82, Tmod1, Tnnt2, Tns1, Tob2, Tpm1, Tpm2, Tppp3,
Tpt1, Trak2, Tsc22d1, Tuba1b, Tubb4b, Tubb5, Txnip, Ube2j2, Ubr5, Ucp2, Urgcp, Vdac2, Vim, Vps51, Wbp1l, Wsb2, Xirp1, Ywhah, Zc3h15-ps3, Zcchc7, Zeb1
